# CPC003 PC3 6H-flavokawain b-10.0

Organism: Homo sapiens
Source: Enrichr library LINCS L1000 Chem Pert
Set type: genes differentially expressed after treatment with a drug or compound
Resource: https://clue.io/

Up-regulated or higher (33):
ALDOB, AMZ2, APEH, BSPRY, CCKAR, CDHR1, CEP97, CRBN, DICER1, DLD, ERLIN1, HEBP1, HLTF, HSP90B1, HSPH1, IGHM, ISG20, JMJD7, MELK, METTL4, MLEC, NQO2, NREP, PHGDH, POLD4,
PRDM2, PTK2B, PTMA, RASA1, RPA1, RPAP1, VIPAS39, WASHC3

Down-regulated or lower (14):
- DLEC1 (DLEC1 cilia and flagella associated protein)
- HNRNPH3 (heterogeneous nuclear ribonucleoprotein H3)
- ATXN10 (ataxin 10)
- FGFR3 (fibroblast growth factor receptor 3)
- COL4A3 (collagen type IV alpha 3 chain)
- CENPS (centromere protein S)
- INTS3 (integrator complex subunit 3)
- LDAH (lipid droplet associated hydrolase)
- RASGRF1 (Ras protein specific guanine nucleotide releasing factor 1)
- CCHCR1 (coiled-coil alpha-helical rod protein 1)
- ATF1 (activating transcription factor 1)
- BZW1 (basic leucine zipper and W2 domains 1)
- JPT2 (Jupiter microtubule associated homolog 2)
- CARMIL1 (capping protein regulator and myosin 1 linker 1)
